Gene list: MCF7 IVOSIDENIB 10UM 24H
Species: Homo sapiens
Database: Enrichr library Sciplex Drug Perturbation Signatures 2025
Set type: genes differentially expressed after treatment with a drug or compound
Resource: https://jaspar.elixir.no/

Up-regulated or higher (500):
ABHD12 ACBD3 ADIPOR2 ADRM1 AGO4 AGR2 AIF1L AK1 AKAP10 AKAP8 ALCAM ALDH1A1 ANAPC5 ANKRD13D ANKRD28 ANP32B AP1M2 APMAP APP APPBP2 APRT ARHGDIA ARHGEF3 ARID1A ARIH1
ARSD ASS1 ATG7 ATL2 ATP13A2 ATP1A4 ATP2A3 ATP5F1D ATP5F1E ATP5IF1 ATP6AP1 ATP9B ATRX ATXN1 ATXN10 ATXN7L1 AURKA BABAM2 BAIAP2L1 BAZ2B BBS4 BBS9 BCAS1 BCAS4 BMP7
BPTF BRIP1 BRWD1 BTBD1 BTBD7 CADM1 CALR CANX CAPN8 CARM1 CCDC125 CCDC59 CCDC7 CCND1 CCNK CCSER1 CCT2 CD151 CELSR2 CHD1 CLOCK CLTB CLTC CNKSR3 CNOT10
CNOT4 COMT COPE CORO1B COX15 COX20 COX6C CPT1A CRTAP CST3 CSTF1 CTSD CUEDC2 CYBC1 DCAF7 DCLK1 DCP2 DCXR DDX46 DEPTOR DHCR7 DIP2B DMGDH DNAJB6 DNAJC15
DNAJC5 DNASE1L1 DNPEP DOCK1 DPY30 DSPP ECI1 EEF1A1 EEF2 EHBP1 EIF2A EIF3A ELP2 EMC3 ENO1 EPB41L1 EPN1 EPN2 EPRS1 ERBB4 ERCC6L2 EVI5 EVL EXOC4 FA2H
FAU FBP1 FHIT FREM2 FXYD3 GAA GABPB1 GAPDH GATA3 GET3 GGA2 GNA13 GOLGA2 GOLGA4 GPBP1 GPR176 GREB1 GRN GSK3B GTSE1 HACD3 HADHA HDGFL3 HIGD2A HIPK3
HIVEP3 HLA-E HNRNPA1 HNRNPAB HNRNPK HNRNPL HNRNPM HNRNPR HNRNPU HSP90B1 HSPB1 HUWE1 IMMP2L INO80D IQCE IQGAP1 ITFG1 ITGA3 ITGB4 ITPK1 IWS1 JMJD1C KAZN KBTBD2 KDELR1
KHSRP KIAA0232 KIDINS220 KIF5B KLHDC10 KRT18 KRT19 KRT8 KRT80 KTN1 KYNU L2HGDH LAMP2 LARGE1 LARP4B LDAH LDLR LEPROT LGALS12 LGALS3 LMF1 LRBA LRP10 LRRC58 LTAP1
MACF1 MACROD2 MALRD1 MAN2A1 MAP4K3 MDGA2 MDM2 MECP2 MED13L METAP2 MFGE8 MFSD8 MGA MGAT4A MGRN1 MICU1 MINDY1 MINDY2 MLLT10 MMAB MON2 MPP2 MRI1 MROH1 MRPL13
MRPL37 MTCL2 MTMR4 MTSS1 MYADM MYH10 MYL6 MYO10 MYO5A MYO9A MZT2A NAV2 NCAPG2 NCEH1 NCOA2 NDUFA2 NDUFB9 NDUFS1 NDUFS5 NECAB1 NECTIN2 NEDD4 NELFB NFE2L1 NGLY1
NIPAL2 NIPBL NIPSNAP1 NOS1AP NR2F2 NR3C1 NSD2 NUCKS1 NUDCD3 NUFIP2 NUP205 OGA OPHN1 OS9 OXA1L PABPC1 PALB2 PAN3 PANK3 PAPSS1 PARK7 PATJ PAXIP1 PCBP2 PCM1
PCMT1 PCSK6 PDIA3 PERP PHGDH PHKB PIGL PIGN PIGU PIP4K2C PIP5K1A PKN1 PLD3 PLP2 PLXDC2 PLXNA3 PPDPF PPP3CA PPP6R3 PRICKLE2 PRKD2 PRLR PRPF3 PRPF8 PRR11
PRR14L PRRC2C PSD3 PSMB2 PSMB7 PSMD14 PSMG2 PSPH PTBP1 PTBP3 PTEN PTMA PTPN11 PTPN13 PTPRF PUM1 PWWP2A RAB21 RAB31 RABGAP1 RABGEF1 RACK1 RAD51B RALGPS2 RAPGEF1
RB1 RBM3 RBM4B RBPJ RCC1L RECQL5 RICTOR RILPL1 ROMO1 RPL10A RPL11 RPL12 RPL13A RPL15 RPL18 RPL19 RPL23 RPL23A RPL27 RPL29 RPL3 RPL31 RPL34 RPL35 RPL35A
RPL36A RPL36AL RPL37 RPL37A RPL38 RPL39 RPL4 RPL5 RPL7A RPL8 RPL9 RPLP0 RPLP1 RPLP2 RPS12 RPS13 RPS14 RPS15 RPS17 RPS18 RPS19 RPS2 RPS20 RPS27 RPS27A
RPS3 RPS4X RPS6 RPS7 RPS8 RPSA RPTOR RRP1B SBNO1 SBNO2 SCAI SCAMP2 SCFD2 SCGB1D1 SEC61A1 SEL1L SEMA3C SERINC5 SERPINA3 SETD3 SETDB1 SEZ6L2 SFMBT2 SFTPA2 SFXN4
SHTN1 SIL1 SLC12A2 SLC25A2 SLC25A43 SLC39A6 SLC7A2 SLC7A6 SMAD3 SMARCA2 SMIM14 SNAP47 SNF8 SNRPB SNRPD3 SNX29 SORCS1 SPDEF SPG11 SPICE1 SPIDR SPINT1 SPNS1 SPRED2 SPTLC2
SQSTM1 SRPK2 SRSF10 SRSF3 ST3GAL1 ST6GALNAC2 STARD7 STX4 SUMF1 SVIL SYMPK SYNE2 TAF1 TAX1BP1 TBC1D5 TCOF1 TDG TENT2 TET3 TFF3 THSD4 TIMP1 TK1 TM7SF3 TMBIM6
TMEM131L TMEM150C TMEM44 TMEM63A TMEM87A TMPRSS4 TNRC18 TPI1 TPT1 TRAPPC9 TRIM33 TRIM56 TRIOBP TRPM7 TTC19 TTC3 TUBA1B TUBB TUBD1 TXNIP TYMS UBAP1 UBAP2 UBB UBE2G2
UBN2 UBTF UFL1 UPF2 USP1 USP32 USP36 USP8 VGLL4 VPS51 VPS53 WAPL WASHC3 WDR12 WWC1 WWOX WWP2 XBP1 ZBTB4 ZDHHC12 ZFAND6 ZFP36L2 ZNF652 ZNRF3 ZZZ3

Down-regulated or lower (499):
SFMBT1, UTRN, ADCY1, PCLO, ADGRV1, CBL, GPR137C, LLGL2, GALNT6, SULF2, POTEF, STK10, GFRA1, TLK2, AFF4, STK24, AKIRIN1, IFI27, RALY, ESYT1, TRAPPC8, B4GALT1, HELZ, CLTA, NRP1,
RMND1, ESR1, RC3H2, THOC7, H2AX, SLC19A1, SMARCC1, VPS13B, TOP2B, ADNP, SND1, HDAC8, CPA6, PI4KA, SENP6, ABR, HS3ST3A1, PTP4A2, INTS2, SNW1, SMURF1, PPP2R5E, KMT2A, ZHX2, RBBP7,
TIPARP, RBM39, NAA15, MAGI3, MDN1, H2BC5, LUC7L, LRP1B, ADCY9, FZR1, DNAJB11, KDM7A, RNF38, NELFCD, CHD1L, ZBTB35, TASOR, NHP2, WDR4, PIP4K2A, NUP155, MECOM, ITCH, CPLANE1, UBTD2,
ARID1B, HIVEP1, CHN1, TLE1, MBNL2, TBK1, NAP1L4, FAM13B, VPS35L, EPHA4, SYT10, TMSB4X, KIAA1191, TOMM70, MAP4K5, NOTCH2, ZNF566, ANKRD50, DYNC1LI1, DCPH1, RBPMS, MAPK1IP1L, WDHD1, PHACTR4, STAU1,
SETD2, CYFIP1, ITGB1, PKIB, BRCA1, NR6A1, LITAF, HLA-B, TAC4, ZMYM2, TET2, ZBTB7A, AUTS2, RFX7, CALCR, CATSPER2, CBFA2T2, KPNA3, NFATC2IP, PRPF40A, TCF12, ACVR1, TUBA1C, LGALS3BP, CTNND2,
TIAM1, SLC20A2, GDI2, RAI1, SEPTIN9, GNB2, SOS1, BCAS3, NOP56, SCLT1, UBE3A, STK38, PKM, USP48, RAB28, E2F3, NEO1, LNPEP, DARS1, DGKE, YWHAZ, KIAA1217, MACC1, TIMELESS, HNRNPF,
SF3B2, PEAK1, VCL, SRGAP1, STRBP, ZNF107, RNGTT, BAG3, BMPR2, ZNF251, DSTYK, NRG3, DSTN, GPHN, CAPZB, KDM5B, APBB2, SLC38A10, FBXO34, TCERG1, CLDN3, OXR1, CAPNS1, SUPT16H, MKI67,
RAB10, EPC1, UBR5, EIF5, TPX2, HERC6, RUNX1, KDM6A, DNAJC1, HMGB1, RNF130, NT5DC1, CDK19, PARD6B, PTPRA, DCAF4, LRP11, CA8, CNDP2, GAPVD1, DPP8, PTPRG, ZC3HAV1, TOB2, NFIB,
UGDH, SERINC3, IL27RA, TNPO1, TCF7L2, CHCHD3, NCOA3, SZRD1, HP1BP3, PLOD2, SH3BP5, SRP54, MARVELD2, AQR, MED12L, DLG1, ARHGAP11B, TMEM184A, TRIM37, MEF2A, VEZT, ARL2, MGP, GSE1, ZNF84,
TPM4, CYP20A1, JARID2, PACSIN2, CENPE, DIP2C, PLEC, DICER1, GNAQ, ADAT1, STRN3, FTH1, FBXW11, SHOC2, AREG, AFG2A, STAG2, PRKDC, ABTB2, FRYL, TRAPPC10, PSMD4, SBF2, PPP4R2, ISG20L2,
CLU, TMED8, NPAS3, HSP90AA1, ZSWIM6, MAST4, ANO10, MYO9B, KIF21A, ASH1L, CAMTA1, GLRA3, PRKCE, ARHGAP1, BLTP1, H2AC6, BCL2, PDS5A, MAN2B1, SKA2, FER, SECISBP2, TBL1X, WWC2, TOPBP1,
SLC25A25, CSDE1, PFN1, PIK3CA, MIDEAS, FBXL18, PFKP, VAV3, SGMS1, NUP210, HDLBP, RSU1, PSPC1, DAGLB, ITGAV, AFF1, ANKS1B, CD24, DOCK8, CREBBP, SREBF1, AGR3, MED27, EML4, CCDC6,
CD58, KNL1, LMTK2, MLEC, SPTSSB, CLINT1, DPP7, PHIP, ZFHX3, POGZ, NCKAP1, GRID1, DNAJC7, WDR73, KPNB1, SYTL2, KCTD3, LMNA, RASA2, GLUL, IRF3, ZNF782, PPP2R3A, ELOVL6, UBE2D2,
TAF15, KDM4B, KLF6, RGS6, NSD3, ANK3, BCAS2, CUL5, PTPN12, ATP2C1, NDUFB10, KANSL1, RALGPS1, GRHL2, TTC28, PPP4R1, LPP, PIK3R1, POLR1A, CMSS1, PBX3, ABCC1, RHBDD3, FARS2, GALNTL6,
CHD3, TLK1, KIAA1671, MLLT3, SLC39A11, PITPNC1, MED13, CRK, NAAA, PTOV1, ASCC3, DLGAP3, SSU72, TBL1XR1, BRD4, SFPQ, ZNF277, CBX5, PRPF40B, MELK, PCNT, BLTP2, ZFAND3, ZHX3, CFAP44,
YAP1, UBE2Z, FLOT1, YME1L1, TANC2, TNPO3, DIS3L2, CMIP, CRY2, MYB, NRCAM, THOC2, UBE2B, DDX56, UPF1, MAST2, PACS1, HS6ST3, VMP1, RAB11FIP1, SMURF2, SPINT2, PRKCA, MSI2, BICD1,
GPATCH2, STARD13, ELOF1, ACOD1, AP3B1, HSP90AB1, SREBF2, RDX, BAZ1B, TPM1, DOCK4, SNX6, USP34, TBC1D9, MYH9, BIRC6, STXBP5, MOSMO, PTPRK, LATS2, NUSAP1, RHOBTB3, OLA1, OGFOD1, TGFB1,
DTD1, RPS24, CALU, FGF12, INSR, PTGES2, ACTN4, STAT1, STK39, PRXL2A, NINL, TOP1, PPP3CB, PAWR, DIAPH3, HSPD1, RNF168, ADAR, TYW1, EIF2AK2, ANKRD12, YTHDC2, ACACA, UBE2E1, AIG1,
EHMT1, CTIF, CHD6, EPHA6, RASAL2, HDAC1, TBC1D15, ITGB6, PSEN1, SATB2, ISG15, ATP6V1D, MNAT1, RPS28, AMZ1, OSBPL10, ULK2, CTSB, CCDC47, YIF1A, AKAP8L, R3HDM1, IFI6, RAB11FIP3, EMCN,
NHSL1, TRPS1, TLN1, MCM7, ABCA5, ANKS1A, HIF1A, ATXN7, IPO7, CUL3, MLXIP, SPPL3, DAG1, VKORC1L1, ACAP2, CAMKMT, PRPF6, ZSWIM5, KMT2D, SULT2B1, PPFIA1, SPPL2A, MPP7, VCP
